# AA-44-BX20_0.01uM

Organism: Homo sapiens
Source: Harmonizome dataset NIBR DRUG-seq U2OS MoA Box Gene Expression Profiles
Set type: drug perturbation
Association: gene-drug perturbation associations by differential expression of gene following drug perturbation
Measurement: gene expression by RNA-seq

Dose=0.01uM, 1-[2-[4-[[5-(4-Methoxyphenyl)pyrimidin-2-yl]amino]phenyl]ethyl]piperidine-4-carboxylic acid (Novartis, 16129187)

Increased expression (22):
MYL2, TIMM8B, RPLP1, NDUFA11, RPL28, NUDC, EIF5AL1, CDC20, NAA10, COX8A, MYL6, RPS5, FAU, C19orf33, RPL37A, APRT, VAPA, ATP5F1D, LGALS1, TNNT1, NT5C, RPL18A

Decreased expression (29):
CCNL2, HNRNPAB, EIF4EBP2, RHBDD3, DPP3, RBM12, SETD2, CHPF, DHRS2, CD164, SELENOS, FAM120A, RTF2, NDN, CMIP, ZMPSTE24, VMA22, CYB561D2, MTHFD1L, CYFIP1, TXNRD1, BOD1, SHMT1, EIF4G2, ACTG1,
FAM168B, PCBP1, GDI2, DNAJC5

Link: https://pubchem.ncbi.nlm.nih.gov/compound/16129187
